Organism: Rattus norvegicus
Source: Enrichr library DrugMatrix
Set type: genes differentially expressed in rat or human cells and tissues after a compound
Resource: https://ntp.niehs.nih.gov/drugmatrix/

Up-regulated or higher (275):
Abcc1, Acaa2, Acads, Acat1, Acox1, Acss2, Actn2, Adamts1, Adamtsl4, Adora3, Auh, Aldh6a1, Alpk3, Anp32e, Apoo, Arf4, Arhgap44, Atp1b1, Atp5f1a, Atp5mc2, Atp5mf, Atp5pb, Atp5po, Atp6v0e2, Bach1,
Bag2, Bag3, Bfar, Bhlhe41, Bzw1, Bzw2, C17h6orf62-ps1, C1h11orf58, C1qbp, C1qc, Calm2, Cavin1, Ccl2, Ccng1, Ccni, Cd36, Cd63, Cdc42ep3, Cdk11bl1, Cep85, Chmp5, Ciapin1, Cipc, Cisd1, Clic4,
Clpx, Cltc, Coa5, Copa, Coq7, Coq9, Cox15, Cox8b, Cpeb4, Cpt1a, Cpt1b, Cryab, Cs, Cspg4, Csrp3, Cux1-ps1, Cxxc5, Dcn, Ddit4l, Dgat2, Dlat, Dock9, Dram2, Dsp, Dusp7,
Echs1, Ednra, Eif5b-ps1, Ep300, Ephx1, Ephx2, Ergic1, Esd, Fam174a, Fech, Fgl2, Fh, Fhl1, Folr1, Furin, G3bp2, Gabarap, Gadd45a, Gdi2, Glod5, Glul, Gpcpd1, Gpihbp1, Gstp1, Gyg1,
Hadh, Hectd1, Herpud1, HIAT1, Hibadh, Hmga2, Hmgn3, Hnrnpm, Hprt1, Hrg, Hsbp1, Hspa8, Hspb6, Hspb7, Idh3g, Immt, Inha, Inhbe, Itgb1, Ivns1abp, Jade1, Jam2, Jup, Kansl2, Klc1,
Klhl7, Larp4b, Lcp1, Ldaf1, Ldb3, Ldhb, Lmcd1, Lmod2, LOC100125365, LOC120101643, LOC690109, Lypla2, Maf1, Map3k12, Mat2b, Mgat3, Mgp, Mphosph8, Mrfap1, Msl1, Mtch2, Mtus1, Mybpc3, Myh9, Mylk3,
Myot, Mypn, Ndufa5, Ndufb11, Ndufs2, Nedd4, Nek7, Nfe2l1, Nfib, Nisch, Nlgn2, Nnt, Nol3, Nploc4, Nptn, Nr0b2, Nr1d2, Nudt3, Nudt4, Obscn, Ogt, Olig1, Osbpl9, Pbld1, Pcca,
Pccb, Pcmtd2, Pde4dip, Pdk2, Pdk4, Pdlim3, Pdp1, Pecr, Perp, Pik3ip1, Plcg1, Plec, Plekhb2, Pln, Pmpca, Pnpla2, Pnrc1, Pola2, Ppfibp1, Ppif, Ppp1cb, Ppp1r9b, Ppp2ca, Ppp2r1b, Prkar2a,
Psmc1, Psmd11, Psmd2, Ptgds, Ptpn11, Pttg1ip, Rab11b, Rab11fip5, Rad23b, Rapgef5, Rcan2, Rere, Retsat, Rhoa, Rhot1, Rims1, Rmnd5a, Rnase4, Rpl6, Rps3a, Scn4a, Sdcbp, Sdhd, Sec31a, Selenoi,
Selenop, Sesn1, Shank3, Shmt2, Slain2, Slc25a20, Slc25a3, Slc25a30, Slc25a4, Snx33, Sod2, Sorbs1, Sptbn1, Stard7, Stat3, Stradb, Sult1a1, Sypl1, Tceal9, Tcp11l2, Thada, Tjp1, Tln1, Tmed9, Tmem50b,
Tmem65, Tmt1a, Tnfsf12, Tns1, Tpt1, Trim72, Tspan12, Tspan3, Ttn, Txnip, Ube2b, Ucp2, Uqcc1, Uqcrc2, Usp14, Usp2, Usp33, Vps25, Wsb2, Ybx3, Ypel3, Ywhag, Zfand6, Zfp36l2, Zfx

Down-regulated or lower (325):
Acadl, Acadm, Acadvl, Acot13, Acsl1, Acta2, Actl6a, Adam15, Adprhl1, Agl, Akr1a1, Akr1b1, Akt1, Akt2, Alas1, Alas2, Alkbh3, Amfr, Anapc11, Ap1s2, Apln, Aqp7, Araf, Arap1, Arhgap21,
Armc10, Atf3, Atp2b1, Atp5f1d, Atp5mc1, Atp5mc3, Bckdhb, Bmal1, Bola1, Bola3, Bsg, Btbd1, Btg2, C1h19orf81, Casq2, Cav1, Cavin2, Cavin3, Ccl5, Cd74, Cdc5l, Cdkn1a, Churc1, Cidea, Ckm,
Clu, Cmbl, Col4a1, Col5a1, Col5a3, Col6a1, Col6a3, Copb2, Cops4, Cops6, Cops9, Coq10a, Cox10, Cox14, Cox6a2, Cox7a2l, Cox7b, Crat, Csde1, Cxcl12, Cyb5a, Cycs, Ddx1, Depp1, Dhdds,
Dhrs11, Dhrs7c, Dmac1, Dnajc15, Dnlz, Dnpep, Dot1l, Dpagt1, Dpp7, Dync1li2, Dyrk2, Eef2, Efnb3, Egln1, Ehd2, Ehd4, Eif5, Eln, Fabp4, Fahd2a, Fam120a, Fam162a, Fblim1, Fbln5, Fbxo6,
Fbxw5, Fhl2, Fos, Fth1, Fundc1, Fuom, Fzd5, G0s2, Gadd45gip1, Galnt2, Gbe1, Gfm1, Gipc2, Gja1, Grpel1, Guk1, H1f0, Hacd1, Hadhb, Hcfc1r1, Hhatl, Hip1r, Hk1, Hltf, Hmgn1,
Hrc, Hspa5, Hspe1, Htra1, Htra3, Ibsp, Igfbp5, Isca1, Isg20l1, Itgb1bp2, Kcnt1, Kdelr2, Kgd4, Klf4, Kmt2b, Kmt5c, Lage3, Lamp1, Lamtor2, Laptm4b, Ldha, Ldhal1, Lgals1, Lias, Lman1,
LOC685548, Loxl1, Ltap1, Ltbp4, Lynx1, Macrod1, Macroh2a1, Maged2, Man1c1, Manf, Mavs, Mcee, Mcrip2, Mdh2, Med1, Mef2a, Miga2, Mmp15, Mpc1, Mrpl11, Mrpl15, Mrpl16, Mrpl28, Mrpl30, Mrpl32,
Mrpl41, Mrpl42, Mrpl45, Mrps14, Mrps16, Mrps23, Mrps24, Mrps35, Mrps7, Mrps9, Mtx2, Myadm, Myl3, Nap1l4, Naxe, Ncln, Ndufa10l1, Ndufa3, Ndufb10, Ndufb7, Ndufb8, Ndufv2, Nid2, Nomo1, Nptxr,
Nrep, Ola1, Pabir1, Pacc1, Pacsin2, Pcolce, Pdcd6ip, Pdia3, Pdlim1, Penk, Pgk1, Phb2, Phlda1, Pitpnb, Pkdcc, Pklr, Pla2g5, Plekhf1, Plpp3, Plpp7, Pmm2, Pmp22, Pmvk, Podxl, Pole4,
Popdc2, Ppargc1a, Ppp1r18, Ppp1r3c, Prph, Psma4, Psmb3, Psmd6, Pts, Puf60, Rab3a, Raly, Rangrf, Rarres2, Rbpms, Rbpms2, RGD1561639, Rhoc, Rnf130, Rnpep, Rnps1, Rpl10, Rpl12, Rpl23, Rpl32,
Rpl39, Rps10, Rps11, Rps15, Rps17, Rps19, Rps6, Rpsa, Rrad, RT1-Da, Rtl8a, Rufy1, S100a1, Samm50, Sar1b, Sdf4, Sdhb, Selenof, Serbp1, Sert1, Sgcb, Sh3bgr, Sirt5, Smad4, Smad5,
Smap2, Smtn, Snrnp27, Sparc, Spink8, Srgn, St3gal5, St3gal6, Stmn1, Sub1, Suclg1, Sumo3, Tagln2, Taldo1, Tarbp2, Tbca, Tfrc, Tgm2, Tigar, Timm10, Timm17a, Timm21, Tle5, Tmcc2, Tmem126a,
Tmem14c, Tmem256, Tmem38a, Tmem50a, Tnni3, Tnni3k, Tob2, Tpm4, Tppp3, Trappc2l, Trim35, Trim63, Tsc22d4, Tuba1b, Tubb4b, Txn1, Uqcc2, Uqcrh, Vdac2, Vegfa, Wdr1, Wdr18, Xirp1, Ywhah, Zeb1

Gene list: Chlorpyrifos-82 mg/kg in CMC-Rat-Heart-5d
